Set: FGFR3 knockdown 96h PC3
Species: Homo sapiens
Database: Enrichr library L1000 Kinase and GPCR Perturbations
Set type: genes differentially expressed after knockdown, knockout, mutation or overexpression of the named gene
Resource: https://clue.io/

Up-regulated or higher (300):
SSUH2, OR6A2, BMP3, CNOT4, TBX4, TSC22D4, KDM5C, ZMAT5, NFS1, MSTN, TUBA1B, GPX5, GARNL3, PAPOLB, BTNL2, FAM186A, MOGAT2, TMEM115, DECR1, MLLT10, SLCO1A2, AMH, RPS16, SLC2A4, CRHR1,
KLK14, TBC1D17, TAS2R16, C22orf46P, ALLC, SSTR3, ATXN3L, MOS, MYCT1, PCDHGA11, PDK2, RPA4, SLC9A5, PCDH11Y, XIAP, PURG, OMP, SSBP2, EDA, FOXO4, SPICE1, PPP2R1A, NPVF, RAD52, GPR25,
ASB4, FLJ13224, KIAA1654, LOC79999, PCDH11X, EPHB4, CHD2, CRYGB, TAS2R9, ADAMTS6, LOC92249, DKFZP434C153, CRHR2, SHBG, CNKSR1, OR3A2, SPATA31C2, LGALS13, BAIAP2L2, SEMA7A, CFAP74, RORB, HCG4B, SPATA6L, MED14,
CDH15, GMPPA, H3C12, FCGR1A, ZNF589, ASIC3, TM9SF4, ULK4, IFNA1, ZZEF1, CTAGE11P, BLCAP, BRD7P3, ASCC1, PRX, KLF17P1, IL10, SEMA3D, GPR3, PIN1P1, TCP10L, DDX49, CCT8L2, OR1E1, PKDREJ,
NCDN, CRYBG2, PAX4, CCDC82, SCN11A, TSSK1B, PLSCR2, AGAP2, WSCD2, PFDN6, TRMT44, GPR137, L3MBTL1, MAU2, KEAP1, TEX12, MAGEL2, KRTAP5-9, LRP2BP, IFNA2, GCNT4, NPY4R, DSCR4, EDEM2, PCDHA10,
ROBO4, LOC389906, KNL1, ZNF550, POM121L2, SRCAP, MROH9, C14ORF56, EXTL1, NEU2, RAB40A, PTPN21, NAG18, TTC23, BBS9, DCTN1, HNF4G, MASP2, NBR2, OR7A17, PCDHA6, MAML3, RAPSN, OR1A2, IL9,
PLD1, PDIA2, ASCL3, GABARAPL3, CBX8, ZNF80, RFX3, MEGF9, ZBTB3, PTGIR, OSBPL7, PSG11, LOC100287483, TBX1, NOL10, ZNF440, UBC, CDON, SP3P, RPS28, DCAF4, CHRNB4, CTC1, NOP16, DTX3,
PEX5, THTPA, RBMY2FP, RARS2, OR7E19P, CYP19A1, LAMA1, MIR622, NDST3, URB1, INPP5K, GNAT2, DCAF8, PCBD1, ZXDB, OR11A1, NEURL1, ELP6, IFNW1, LOC730227, CNKSR2, LOC441601, S1PR2, POFUT2, KRT19P2,
GCM1, EPB41L4A, GPT, MAGI1, PDE1C, ZNF335, MAPKAPK5-AS1, TAS2R3, GJA9, IKZF2, GCM2, MTNR1A, B3GALT5, MAPRE3, C19orf73, TLR4, MRM1, FOXC2, NEUROG3, RNF17, CYP2U1, TNR, VIPR2, CCDC121, HR44,
NDUFAF5, OR2F2, TRIM3, ZNF384, MAX, HRH4, GPR157, ARSA, PSG3, CHRNA4, WRNIP1, NYX, ANGEL1, PCDHB8, PSORS1C1, LCOR, SHH, FBXO4, MED12, RUSF1, H2BC13, TP53AIP1, PEX26, GNAT1, C13ORF41,
OR7E24, F2RL3, LOC100506571, MAPK8IP1, PAX7, RAVER2, PDZD7, KDM8, UCN, FLJ20712, OR10H2, ZSWIM8, MT2A, DSTYK, GEMIN8, MIP, MUC3A, CA5B, OR7A10, SLC9A3, KIF25-AS1, FAM110B, SIGLEC8, SCAND2P, PTH,
KIAA0509, OR3A1, PSG2, PIWIL2, SLC9A7, RUNX1, GCK, RAB9BP1, RAG2, GPR173, DRD1, DIAPH2-AS1, HGC6.3, ZNF205-AS1, CFAP68, LPAR4, MYBPH, SEC14L3, HCN4, MAGEC3, THPO, EFNB1, MYCNOS, PRRG3, SLC35H1

Down-regulated or lower (300):
PBOV1, TSPY1, SMARCA5, TMPO, FKRP, DNMT3L, POLQ, H2AX, TERT, UMPS, LOC145678, NRF1, LLPH, MAN1A2, CACNA1S, PRPS1L1, ZNF234, CSNK1G1, MUSK, DLGAP2, SLC17A1, SOX14, NSD2, RPS6, IFNA6,
RAD51, TWF1, PREX2, BRCA2, KIAA0586, KCNH6, HSF2, YY2, NPHS2, CACYBP, TIMELESS, TREH, NRG2, METTL5, LOC51145, GNAS, PPFIA2, DDX25, MTMR6, HROB, DIAPH1, RAB28, ADAM3A, CDKL2, SRSF7,
BLTP1, MTSS2, HYDIN, USP33, PKMYT1, SPACA1, TNP2, KIFC1, RABL6, RTEL1, CEP131, CHUK, BORA, ARL6IP4, HTR5A, LLGL1, NPY2R, RRP1B, DNAJB12, RAB3IL1, TRIM48, ADRB1, LIMK1, TRPC3, LINC00837,
ZNF324B, MIIP, FANCI, FARS2, ZNF236, E2F1, OGG1, CENPQ, LYZL6, CLCNKB, TACC3, RPL34, SOX30, DLEC1, PPP1R2C, CCP110, SNX4, CCDC198, PARP2, HNRNPDL, KIF20B, USP49, CPSF6, ERCC6L, AURKA,
IGHG1, PKNOX1, DCLRE1A, KLHDC4, PPP2R2D, BUB1, ACTG1, UCP3, PHAF1, SLC22A8, CENPC, GTF2A1, KLF12, CNDP2, HNRNPK, HLA-DOA, GSG1, CBR3, CBX2, MKI67, LARP7, MAP3K10, MXD3, CENPF, GDNF,
PPP1R12A, ERI2, LENEP, GNA12, TRPC7, HABP4, AKAP8, ONECUT2, CNGB3, ERCC4, CEP41, ANKS1B, NUP205, SOCS7, DR1, SLC13A3, SLC66A1, GPATCH4, FBXO24, DHFR, MAK, GHSR, HERC3, HTT, OR12D2,
IL17A, NASP, UBE2C, ZNF821, RNF2, DHPS, CCNB1, CEP55, RRP1, CASR, OR2F1, KHK, CLCC1, NCR1, PLK4, NPHS1, GNRH2, FN3KRP, NCAPH2, CEP162, FIRRM, USP7, TNNI3K, ENOPH1, CDY1,
LBX1, DNM1, SUV39H1, H4C13, RPS2, PLA2G3, HOXA6, ZNRF4, PHF2, PPP6R3, PCNP, KCNH1, RHOT1, RUNX2, NUP54, PRKCG, SNTB2, VPS13A, ZIM2, ANKRD26, KRR1, RHEB, LDHAL6B, SEC23A, HBS1L,
TUBG1, HMGXB3, HOXC8, HTR1A, BTG4, PSMC1, ADAM20, PRM1, KIR2DS1, CCDC144A, HEATR3, CDH20, EIF1, ODF1, RPS3A, ASIC2, VENTXP1, LOC100131298, PFKFB4, TIAL1, PKD2L2, CWF19L1, DAZAP1, NDUFB8, MON2,
HNRNPD, POM121L9P, ZSCAN12, HNRNPA3, TCL6, OR1D2, KCNA2, DDB2, VAV2, NHERF2, RAD54L, U2SURP, ZNF442, CUL5, FBXO22, HAUS5, GRIP2, GDF9, KRTAP4-7, SESN1, ATXN7L1, RFC5, KIR3DL3, MTOR, CROCC,
PAH, LOC100507164, LOC100130331, GJA8, RPL3, CYLC2, RALGAPA1, TEX13B, PGK2, SRRM1, PLAA, THAP11, BTN2A3P, IRS4, LRRC40, SLC22A6, TACR1, SHISAL1, FUBP1, NUP85, GEMIN2, SCNN1D, TROAP, PUS7L, RIF1,
FNDC8, NABP1, CDC25C, FANCA, ADCY10, ADAM18, TEX28, ESPL1, EFR3B, SYNCRIP, EDRF1, ARMC8, MRAS, PRODH2, RPS15, PDE11A, PRKAA2, PMCHL1, SMC4, ESRRG, PRKN, IGH, H1-1, SLC5A2, ILF3
